CPC018 HT29 6H-fluspirilen-10.0
Homo sapiens, Enrichr library LINCS L1000 Chem Pert

Set type: genes differentially expressed after treatment with a drug or compound
Resource: https://clue.io/

Up-regulated or higher (38):
ABL1 ADH5 AIMP2 AMZ2 ANKRD36BP2 ARHGAP28 BATF C5 C6orf62 CA12 CACYBP CAPN1 CBFA2T2 CD6 CFAP45 CGREF1 CLCN7 CLPX CPNE3 CR2 CRISP1 CTRB2 DENR DLGAP1 DLGAP4
DNTTIP2 DSG2 DTL EDA EP400 EPRS1 HADHB IGHM NAXD NOTCH1 SMC1A ZNF91 ZSCAN12

Down-regulated or lower (16):
PPP6R1, KCNA2, MTCL1, KCNA3, ZWILCH, TLE6, ZSCAN18, PTMA, LAMB4, ATP6V0A1, NUP188, IL12A, DCAF11, DTX2, ZSCAN2, MARS1
